Organism: Homo sapiens
Source: Harmonizome dataset Tahoe Therapeutics Tahoe 100M Perturbation Atlas
Set type: drug perturbation
Association: gene-drug perturbation associations by differential expression of gene following drug perturbation
Measurement: gene expression by RNA-seq

Increased expression (100):
- IGFBP3 (insulin like growth factor binding protein 3)
- FTH1 (ferritin heavy chain 1)
- MYH9 (myosin heavy chain 9)
- HSP90B1 (heat shock protein 90 beta family member 1)
- VEGFA (vascular endothelial growth factor A)
- NDRG1 (N-myc downstream regulated 1)
- NAV2 (neuron navigator 2)
- CD44 (CD44 molecule (IN blood group))
- SPTBN1 (spectrin beta, non-erythrocytic 1)
- HSP90AB1 (heat shock protein 90 alpha family class B member 1)
- KCNMA1 (potassium calcium-activated channel subfamily M alpha 1)
- B2M (beta-2-microglobulin)
- DDIT4 (DNA damage inducible transcript 4)
- TPM3 (tropomyosin 3)
- FRMD4A (FERM domain containing 4A)
- EEF2 (eukaryotic translation elongation factor 2)
- FTL (ferritin light chain)
- CALR (calreticulin)
- RPS6 (ribosomal protein S6)
- PABPC1 (poly(A) binding protein cytoplasmic 1)
- LOXL2 (lysyl oxidase like 2)
- SPARC (secreted protein acidic and cysteine rich)
- GPC5 (glypican 5)
- ADAM9 (ADAM metallopeptidase domain 9)
- SF3B1 (splicing factor 3b subunit 1)
- BHLHE40 (basic helix-loop-helix family member e40)
- PDIA6 (protein disulfide isomerase family A member 6)
- PPP1R15A (protein phosphatase 1 regulatory subunit 15A)
- TNIP1 (TNFAIP3 interacting protein 1)
- MSN (moesin)
- UBC (ubiquitin C)
- CANX (calnexin)
- PLEC (plectin)
- ANXA5 (annexin A5)
- ADM (adrenomedullin)
- ATP13A3 (ATPase 13A3)
- UBE2H (ubiquitin conjugating enzyme E2 H)
- APP (amyloid beta precursor protein)
- ARRDC3 (arrestin domain containing 3)
- PDIA3 (protein disulfide isomerase family A member 3)
- IGFN1 (immunoglobulin like and fibronectin type III domain containing 1)
- OPTN (optineurin)
- ANXA1 (annexin A1)
- YWHAQ (tyrosine 3-monooxygenase/tryptophan 5-monooxygenase activation protein theta)
- PLK2 (polo like kinase 2)
- TPR (translocated promoter region, nuclear basket protein)
- SFTPA2 (surfactant protein A2)
- MACF1 (microtubule actin crosslinking factor 1)
- NFE2L1 (NFE2 like bZIP transcription factor 1)
- ANXA2 (annexin A2)
- RPS2 (ribosomal protein S2)
- EPRS1 (glutamyl-prolyl-tRNA synthetase 1)
- ICAM1 (intercellular adhesion molecule 1)
- RPL3 (ribosomal protein L3)
- HDGF (heparin binding growth factor)
- YBX1 (Y-box binding protein 1)
- SRRM2 (serine/arginine repetitive matrix 2)
- ACBD3 (acyl-CoA binding domain containing 3)
- KTN1 (kinectin 1)
- G0S2 (G0/G1 switch 2)
- CALU (calumenin)
- YWHAG (tyrosine 3-monooxygenase/tryptophan 5-monooxygenase activation protein gamma)
- RNASE1 (ribonuclease A family member 1, pancreatic)
- UBA6 (ubiquitin like modifier activating enzyme 6)
- CALCOCO2 (calcium binding and coiled-coil domain 2)
- CAVIN1 (caveolae associated protein 1)
- EIF1 (eukaryotic translation initiation factor 1)
- EEF1A1 (eukaryotic translation elongation factor 1 alpha 1)
- VMP1 (vacuole membrane protein 1)
- IQGAP1 (IQ motif containing GTPase activating protein 1)
- EIF4B (eukaryotic translation initiation factor 4B)
- NPM1 (nucleophosmin 1)
- RPL26 (ribosomal protein L26)
- SET (SET nuclear proto-oncogene)
- CLIP2 (CAP-Gly domain containing linker protein 2)
- RB1CC1 (RB1 inducible coiled-coil 1)
- BAIAP2L1 (BAR/IMD domain containing adaptor protein 2 like 1)
- GFPT1 (glutamine--fructose-6-phosphate transaminase 1)
- SEPTIN9 (septin 9)
- PAX8 (paired box 8)
- TIMP2 (TIMP metallopeptidase inhibitor 2)
- ATP2B4 (ATPase plasma membrane Ca2+ transporting 4)
- RHOA (ras homolog family member A)
- AHNAK (AHNAK nucleoprotein)
- RPS27 (ribosomal protein S27)
- TFPI2 (tissue factor pathway inhibitor 2)
- DSTN (destrin, actin depolymerizing factor)
- RSL1D1 (ribosomal L1 domain containing 1)
- GPRC5A (G protein-coupled receptor class C group 5 member A)
- RPS7 (ribosomal protein S7)
- RPL7A (ribosomal protein L7a)
- PJA2 (praja ring finger ubiquitin ligase 2)
- ERRFI1 (ERBB receptor feedback inhibitor 1)
- VIRMA (vir like m6A methyltransferase associated)
- HSPA8 (heat shock protein family A (Hsp70) member 8)
- HNRNPA1 (heterogeneous nuclear ribonucleoprotein A1)
- CKAP5 (cytoskeleton associated protein 5)
- CYRIA (CYFIP related Rac1 interactor A)
- APLP2 (amyloid beta precursor like protein 2)
- MINDY2 (MINDY lysine 48 deubiquitinase 2)

Decreased expression (100):
GPC6, NAMPT, ASPH, EXT1, TMSB10, CXCL8, HSPA5, GLIS3, FNDC3B, TXNRD1, TSHZ2, ABCA1, KYNU, CP, HNRNPA2B1, GLS2, TFPI, P3H2, MDM2, PARP14, PBX1, RAI14, PDE4D, RNF213, STAT1,
IFI16, PTGR1, RRBP1, IFI44L, SMAD3, TNS3, VCL, COTL1, AKR1B1, STK17A, MBD5, OSMR, RIGI, HM13, CCL2, RHEX, ZC3HAV1, RBM39, ADAM10, SPIDR, EHBP1, HMGB1, CMIP, SLC7A11, PLSCR1,
CTSD, RPS24, RTN4, OAS2, IMMP2L, FUS, TRIM56, TUSC3, DDX60L, OSBPL3, NFIB, CKAP4, CBX3, BRIP1, ACTN4, NRP1, RRM2, PTBP3, ZMYND8, ASPM, HSP90AA1, PALLD, SON, PTPRD, TLE4,
ZSWIM6, ETV6, NRIP1, GNAS, MX1, DIAPH3, EML4, RPS4X, RPS21, SLC39A14, GBE1, ZNF644, PALM2AKAP2, HIPK2, PFN1, CSGALNACT1, ANKRD10, NF1, RAB2A, RBMS1, PTH2R, IFIT3, EIF2AK2, IARS1, ZBTB20

Gene set: Tofacitinib (citrate)_A498
Tofacitinib (citrate) perturbation in A498 cell line (Tahoe Therapeutics)
